# GSE151612 4 V 8 PRACINOSTAT HUMAN

Organism: Homo sapiens
Source: Enrichr library RummaGEO DrugPerturbations 2025
Set type: genes differentially expressed after treatment with a drug or compound
Resource: https://rummageo.com/

Up-regulated or higher (739):
SPIRE1, CFAP263, CRTAP, PLB1, ZIC2, HLA-DRB5, TNFRSF8, POMGNT2, CX3CL1, MAGED4B, ZAP70, IFI27L2, HOXB3, ABHD17C, SOX5, GLTP, MYL2, NFKBIA, MMP1, WHRN, GNA12, LDHC, CA2, G6PC3, CRYL1,
SLC48A1, ZNF610, GRN, PITPNC1, PACSIN1, SYNGR1, ACTN1, CSF1, NLRC5, ATP12A, SQOR, HIPK2, ZNF135, PTPN20, ZIK1, MARVELD1, TCEAL1, PRKD2, KIRREL2, MRFAP1L1, CHRDL1, ATN1, LCMT1, LCN8, TMPRSS13,
SNCAIP, HLA-B, PNKD, SORBS3, SMPD3, HSD17B14, SELENON, XTBD1, MEI1, CETP, ABHD15, SOWAHA, SCML1, LRIG3, RUSC2, ECEL1, KLHDC7B, DCBLD2, ARID3B, TP53TG3F, HMCN1, FES, CCDC89, ZNF30, CYP26B1,
SERPINB6, SOCS3, KLF3, XK, CAPN2, C12orf56, PLEKHA7, MBOAT1, ARFGAP3, ATP2B4, DENND4A, SEC16B, PHYH, MCHR1, PTPMT1, CYBRD1, TLE6, TNNT1, CREB3L2, IL32, RPIA, ZNF320, PKHD1, LTBP3, PIP4P2,
GLIS3, ZNF221, ZFP2, APOBEC3G, PHKA1, CIZ1, PROSER2, RIC3, GFRA1, GATA4, ZNF879, RAPGEF4, EXT2, BIN2, RGS11, SMOX, ASB13, DYRK4, CAMKV, UGT2B7, IRF5, GRB14, PARVG, ADGRB3, TXNRD3,
PLAAT3, TTC38, CCDC110, MAGEA2, DEPTOR, FAH, BTN2A1, CERS6, RIC8B, NPHS1, WBP1L, RGPD1, PORCN, KRT18, BTRC, SPATA6, ESRP1, CYFIP1, GRB2, CAMLG, MPP3, RUSF1, NT5DC1, SLC38A7, PTHLH,
DNAI3, SLC22A4, SNRPN, TMPRSS4, SIGLEC5, DRC4, NUP62CL, ADRB1, IL13, ETV6, PTPRN2, DMRTA2, ZNF841, SULT1A1, OGDHL, HDGFL3, ARL10, HLA-E, CT45A1, HLA-DOA, DCDC2, PLEKHH3, ALKBH3, MTARC2, ZNF223,
ACOXL, NDST1, HIP1, BTN3A3, PNMA2, GOLM1, UBL7, CREM, FMO3, STAC3, BEX4, SH3PXD2A, BDKRB2, TMOD2, HPCAL4, BAG3, SERPINB9, CIITA, KIF26B, MAPK13, BTN3A1, GNG10, ACE, FAIM2, NALF2,
SEPHS2, ACAD10, EPHB1, GOLPH3, SPATA13, ZNF77, BCL2L2, STXBP6, ADCY5, SCAF1, RTL8A, SLC44A3, DMTN, MYO1D, TDRD10, SLC25A18, CPXM1, SLC26A4, ZNF197, BEND5, ZNF354C, POGLUT2, ITGA3, PIR, OOEP,
PDGFRB, CDC42BPA, CPNE9, BEX3, PAQR7, ERICH5, ZNF367, KIF7, KCNK6, RASGEF1A, INPP1, IL26, IL21R, ANXA2, HOXC11, MAP9, MOGAT1, TIMD4, PCNX2, FAM174B, ZNF365, CKMT1B, CALCOCO2, NCR3, TESC,
ADAMTS7, SRGN, SLC22A5, ASRGL1, ARHGAP26, SLC7A3, IL12A, RRAGD, ADAM10, KIAA1549L, TXNDC11, RIPOR1, UNC13D, FSD1, HOMER2, GDI2, ECE1, TMEM237, BEX2, ALDH3A1, ZNF528, SPDYC, RAP1A, ALDH1B1, FOXN3,
TCEAL9, GP5, RAB20, RAPGEF5, LAPTM4B, NIPAL4, HOXA10, ADGRE5, OAF, FBXO25, HLA-A, ADGRG6, CNNM1, ZKSCAN2, GFPT2, RB1, TSLP, KBTBD11, PLBD1, ETV4, FXYD6-FXYD2, PDE9A, FAM50B, CARD11, MCF2L2,
CECR2, MPST, PLXND1, ZSCAN9, HLA-DRB1, KRT17, PREX1, ZNF281, UBXN10, PYGO1, SH3BP2, FAM90A1, NSMCE3, DLG5, ANKRD18A, HEG1, KCTD15, FCGRT, GAS1, HLA-C, TCF7, PLTP, LDHD, RPL4, ZNF625,
GAREM2, ITGA2B, SSX1, HCST, INPP5A, TRAM2, DNAAF9, ALDH4A1, RFFL, GPR150, FBXO27, MVB12B, EZR, PTGFRN, TMEM161B, SMIM35, C5orf15, IL17RB, TMEM184B, CCL17, DZIP1, GATM, IL1R2, SLAMF7, ABCC8,
VWDE, HLA-F, ZIC5, ENTREP2, RGS10, HEBP1, NFE2L3, KIF21A, SDR42E1, PSORS1C1, CCDC73, DNAJC6, CPNE2, OBSCN, PRSS21, PLCB2, GGT1, FZD6, MAGEA9B, SLC9A5, ETNK2, ZNF772, IL15RA, GZMM, SGK1,
ZNF287, IL10RA, SH3RF1, VSX2, NKX3-1, FUT1, NLRP2, ENTPD7, ZNF697, TMEM171, CDHR1, PCGF2, PRKCA, ARHGEF11, SV2B, OCRL, CIB2, BCL2L11, PWWP2B, SCN2A, CFAP299, CHRNB3, DNAH10, KIF3A, FHOD1,
EOMES, MTERF2, HLA-DRB3, HLA-DRA, CBFA2T3, DEXI, MID2, RFPL4A, CES3, NLGN4Y, GABRA3, SAR1B, CD74, SLFN11, BLOC1S4, UGT2B11, ZNF155, C14orf132, COPZ2, GSTO2, ERICH1, PXDC1, SLC44A5, NME4, PRR36,
HSF5, B4GALT1, SOX30, SIPA1L2, CD200R1, PLAC1, NFKBIZ, SEPTIN8, CELSR2, CEP15, STAT3, CNTNAP1, NKX2-5, AFAP1L2, RAPGEF1, TANC1, THPO, BTN2A2, OPTN, LRP6, CCRL2, ZNF233, NR5A2, TCEAL6, B2M,
TENT5A, PPM1H, FKBP10, RPS6KL1, TARS3, SSTR2, RAB39B, STK32A, DOC2A, RACK1, USP43, ACKR4, PRDM4, CPA6, HEXB, ELL2, ARID3A, ANO10, RADX, ZAN, CUEDC2, ZNF256, SLC1A7, MDH1, ADGRE1,
CDIP1, GYPC, ADGRL1, NFATC2, SMIM10L2B, ATOH1, ATP6V1E1, HSFY2, PNMA8A, SLA2, FRAT2, OR51B4, SLC39A11, UTS2, PPIC, SERPINB1, SLC22A15, TMEM25, ALDH2, SLC15A3, IL1RAP, TRIM42, SPZ1, B3GNT9, BLVRA,
C12orf57, PLAAT4, FMNL1, NTN4, CTNNA1, CLDN14, HLA-DMB, TMEM178B, GMNN, BIVM, DPYSL4, ADA2, FABP6, PKN1, TCEA3, NRBF2, RTL8C, ELOVL3, AIFM3, RPS6KA2, BATF, TRPM4, APOBEC3C, RIPK4, NPR1,
PEX13, CT45A5, FAM171B, HOOK1, AVPI1, ELOVL5, TFCP2, CKMT1A, CACNA2D3, LRFN1, HLA-DQB2, FAAH2, ADAMTS14, SYT15B, VANGL2, PLEKHA4, PLEK, PDHX, CRTC3, SLC4A11, TFCP2L1, SURF1, CLCA4, TUB, TYROBP,
JUP, CACHD1, LDLRAD2, WFS1, NAV2, GRB7, AQP3, CISH, LHFPL2, PAPOLG, PRKCE, GTF2IRD1, ULK2, EPB41L4B, DDX43, PRRT1, PLXNA2, FAHD2B, ZNF185, TTC39A, NEDD4L, TCTN3, MAGEA6, SARM1, LATS2,
HLF, ZNF57, HLA-DPA1, OXCT2, NALCN, AMOTL1, FAM169A, LRRC20, ATP6AP1, KLHL3, NGEF, TEAD1, FRMPD3, APBA2, INKA2, DOCK6, YBX3, CLIC6, BIN1, HOXB9, TSPYL4, NEUROG2, MUC12, HBE1, LRATD2,
HLA-DQA1, SLC25A19, MED7, GIMAP2, LGI2, CAND2, AKAP7, HOXB4, TCEAL4, RASL10B, COL8A2, TNRC6A, MKNK1, TSPYL5, CARD16, UBALD2, PPP1R1B, CD247, BCL2A1, IGSF9B, PTPRT, SRC, EHBP1L1, CCNO, TBC1D30,
SEZ6L, EID1, L3MBTL4, CASP1, XCL1, SLC29A1, PTPRU, COBLL1, B4GALT6, PTGES2, TMEM60, ALDH1A2, DRC11, PLCB1, TMSB15B, PTEN, HDX, CADM3, HERPUD1, GSDMD, KRT8, SPINK5, PPP1CC, ATP9A, ICAM3,
ATP6V0A1, VMP1, NLRP11, RIN3, TOP1MT, SGSH, ACSF2, LGMN, IFITM1, ANOS1, VANGL1, NUDT16, CT45A10, P3H3, MYMX, DMRT2, TBC1D4, ZNF354B, HSFY1, LGALS12, MAPKAPK3, UBA7, ADCY6, GPC3, LHX6,
ZNF596, PARD3, PCDHGA5, FOXE1, ICAM1, VPS54, MB21D2, RYR2, FOXF1, RNASE12, INPP5J, WNT7B, C1orf115, CSPG4, EEF2, PER3, PELI1, C1R, MIF4GD, DHX34, SMTN, TGFA, TSPAN15, SMARCA1, TMED7,
PCCA, CRABP1, PAX9, OSR2, MAP3K20, GDF6, CCNG1, ZNF626, ZNF418, CANT1, PEX5, SEC24A, MTUS1, SLC41A1, CCDC50, CST3, FLNC, PSEN2, CCDC24, FRK, NPM3, ERVV-1, ADAM19, CHGB, ERRFI1,
SLC23A1, TCF7L2, GLB1, CCL22, FURIN, GSTM2, F2RL1, EPDR1, SPARC, SERPINH1, PRELID2, CAPN11, S100A6, ZPLD1

Down-regulated or lower (1332):
AACS, ABCB4, ABCB8, ABCF2, ABHD11, ABLIM2, ABR, ABRACL, ACAD9, ACAP2, ACTR3, ACTR3B, ACYP2, ADAM28, ADAM32, ADD3, ADI1, ADORA2A, AFAP1, AFF2, AFF3, AGBL3, AGR2, AHRR, AICDA,
AK5, AKAIN1, AKAP11, AKAP9, AKT1, AKT2, ALCAM, ALKBH5, ALLC, ALOX5, ALOX5AP, AMIGO2, AMPD2, AMPD3, ANAPC5, ANGEL2, ANK3, ANKFY1, ANKH, ANKRD10, ANKRD37, ANKRD46, ANKS1B, AP1S1, AP3M1,
AP3M2, AP4M1, AP5M1, APOC2, APOL3, APOL5, ARAP2, ARF5, ARGLU1, ARHGAP15, ARHGAP20, ARHGAP21, ARHGAP24, ARHGAP45, ARHGDIB, ARHGEF18, ARHGEF3, ARHGEF33, ARHGEF7, ARK2N, ARL14EP, ARL15, ARL2, ARL6IP4, ARLN,
ARMC10, ARMC8, ARPC1A, ARPC1B, ARPP21, ARRB2, ASB2, ASH2L, ASPG, ATAD2B, ATG14, ATG16L1, ATG4C, ATG4D, ATG9A, ATP11A, ATP2A3, ATP2B1, ATP2C1, ATP5MF, ATP5MJ, ATP6V1A, ATP6V1C1, ATP6V1F, ATPAF2,
AUTS2, BACH2, BAG5, BANK1, BASP1, BAZ2B, BBX, BCL2, BCL7B, BCLAF3, BCR, BET1, BFSP2, BICD2, BICRAL, BKGD, BLK, BLZF1, BMF, BMP2K, BNIP3, BORCS8, BRMS1L, BRWD1, BTK,
BTNL9, BUD23, BZW2, C1GALT1, C1QL3, C2orf76, C4orf54, C6orf163, C8orf82, CA8, CAB39L, CABLES1, CACNG5, CACUL1, CADM1, CALHM3, CAMK2D, CAMTA1, CAP1, CAPZA2, CAPZB, CARD8, CASD1, CASK, CASP2,
CASP8, CAVIN4, CCDC197, CCDC88A, CCDC88B, CCDC90B, CCL28, CCL3L1, CCM2, CCNE2, CCNG2, CCNI, CCNL1, CCNT2, CCT6A, CD180, CD1E, CD22, CD244, CD38, CD47, CD48, CD72, CD79A, CD82,
CD84, CD9, CD96, CDC16, CDK13, CDK14, CDK16, CDK19, CDKN2A, CDKN2AIP, CDKN2C, CDV3, CEBPZOS, CENPC, CENPV, CEP104, CEP126, CEP192, CEP44, CEP63, CEPT1, CERK, CERKL, CFAP47, CFL2,
CGREF1, CHAMP1, CHCHD2, CHD7, CHI3L2, CHIC1, CHL1, CHLSN, CHMP2A, CHODL, CHPT1, CHRNB1, CIDEB, CIPC, CKAP4, CLCN6, CLDN15, CLMB, CMAS, CNN2, CNOT2, CNOT4, CNPY4, CNST, CNTROB,
COA1, COA8, COCH, COG5, COL4A3, COL4A4, COL5A1, COPS3, CORIN, COX10, COXFA4, COXFA4L2, COXFA4L3, CP, CPEB3, CPNE3, CPNE5, CPSF1, CRAMP1, CREB5, CRK, CRMP1, CROT, CRTAM, CRYGN,
CSNK1G2, CSNK1G3, CSRNP3, CSRP1, CSTB, CTC1, CTCFL, CTDNEP1, CTNS, CUL1, CUL5, CXorf38, CXXC4, CYB5A, CYB5D1, CYBB, CYCS, CYP39A1, CYRIA, CYRIB, CYTIP, DAAM1, DAG1, DAPK2, DAPL1,
DCAF10, DCAF12, DCAF13, DCTN3, DDB1, DDHD1, DDHD2, DDX24, DDX39B, DEF8, DENND1B, DEPDC5, DERL1, DERL2, DFFB, DGKA, DGKH, DHX33, DHX36, DIP2C, DIPK2A, DIS3, DIXDC1, DLAT, DMD,
DNAJB6, DNAJC15, DNASE1, DNMT3L, DOK3, DPH1, DPM2, DPY19L2, DRAM2, DRC3, DRG2, DTD1, DTHD1, DTNBP1, DUS2, DUSP5, DVL2, E2F5, EBF1, EFCAB5, EFNA5, EI24, EIF2A, EIF4A1, EIF4EBP1,
EIF4EBP2, EIF5, EIF5AL1, ELAC2, ELOF1, ELOVL6, EMB, EMC6, EMD, EML6, ERBB4, ERLIN2, ERMN, ERP44, ERV3-1, ESR2, ESRP2, ESYT2, EVC, EVC2, EVL, F13A1, FAABTP, FAHD2A, FAM107B,
FAM110B, FAM111B, FAM117A, FAM117B, FAM120A, FAM120C, FAM156B, FAM194C, FAM221A, FAM3C, FAM9B, FANCC, FANCL, FBL, FBLN5, FBXL3, FBXO11, FBXO30, FBXO46, FBXO8, FCGBP, FCGR2B, FCHO2, FCRL3, FCRL4,
FCRL5, FCRLA, FCRLB, FDX1, FERMT3, FGD3, FGFR1OP2, FIS1, FLCN, FLII, FMC1-LUC7L2, FMO1, FMR1, FNTA, FOXL1, FOXO1, FRG2B, FRRS1, FRS2, FXR2, FYCO1, GABARAP, GADD45A, GALNT15, GAPT,
GARRE1, GATD3, GCC1, GCNT1, GFI1, GFM1, GGA1, GGCX, GID4, GIGYF1, GK, GLCCI1, GLIPR1, GLO1, GLOD4, GLRX2, GLYATL1B, GLYCTK, GLYR1, GMFB, GMFG, GNAS, GNB1, GNB2, GNB3,
GNG11, GNG5, GNG7, GNPDA2, GNPTAB, GOLGA7, GOLIM4, GPAT4, GPR137C, GPR18, GPR180, GPR75, GPR82, GPRIN3, GPS2, GRAP, GRAPL, GRID2, GRK2, GSTM1, GTF2I, GTF2IRD2B, GTPBP10, GXYLT1, H2AZ2,
H4C15, HAAO, HBS1L, HDAC2, HDAC9, HDDC2, HECA, HGSNAT, HIC1, HIF1A, HIPK1, HIPK3, HIVEP1, HIVEP2, HMCES, HMGB2, HMGN1, HMGN3, HMHB1, HOOK2, HOOK3, HPGD, HSBP1, HSBP1L1, HSD17B4,
HSDL2, HSPA12A, HSPBP1, HYCC1, ICOSLG, IFNAR2, IFNLR1, IFRD1, IFT122, IFT57, IFT74, IGL, IGSF6, IKBKB, IKZF2, IL7R, IMP4, IMPACT, ING3, INIP, INPP5B, IQCN, IRAK1BP1, IRAK2, ISY1-RAB43,
ITGA4, ITGAE, ITGB1, ITGB8, ITK, ITPR3, IZUMO4, JMJD1C, KANK2, KANSL1L, KAT6A, KBTBD2, KCNA6, KCNJ15, KCNJ16, KCNMB4, KCNN3, KCNQ5, KCTD7, KDM4B, KDM4C, KDM6B, KIAA0753, KIAA1958, KIF16B,
KIF1C, KLC1, KLF12, KLHDC10, KLHDC3, KLHL21, KLHL5, KLHL6, KLHL8, KLRC4, KLRC4-KLRK1, KLRK1, KMO, KMT2C, KMT2E, KMT5C, KPNA4, KRABD4, KRIT1, KTN1, LACC1, LAMB1, LAMC1, LAMTOR4, LAMTOR5,
LATS1, LCK, LDLRAD4, LEF1, LIAS, LIAT1, LIMD1, LIMS1, LIPG, LIPJ, LNPEP, LONRF1, LPAR5, LPIN1, LRRC14B, LRRC25, LRRC4, LRRC51, LRRC57, LRRC8B, LRRC8D, LRRFIP1, LRRK2, LRRN3, LSM1,
LSM4, LSM5, LSM6, LSP1, LTBP1, LY6G5B, LY86, LY9, LYPD6B, LZIC, LZTFL1, M1AP, MACC1, MAF1, MALSU1, MAP2K6, MAP3K5, MAP3K8, MAP3K9, MAP4K3, MAP4K4, MAPK1, MAPK10, MAPRE2, MARCHF1,
MARCHF8, MARK2, MBD4, MBNL1, MBNL3, MCMDC2, MCTP2, MCUB, MDH2, MDM2, MDM4, MED31, MED9, MEF2A, MEF2C, METRNL, METTL16, METTL2B, METTL9, MFF, MFNG, MFSD1, MFSD8, MGAT5, MGMT,
MICU2, MICU3, MILR1, MIMS1, MINK1, MIOS, MKRN1, MLC1, MLLT3, MMAB, MMP12, MMRN1, MNT, MOB3A, MOK, MORN3, MPC2, MPP2, MPPE1, MPRIP, MRM3, MRO, MROH1, MRPL17, MRPL23,
MRPL32, MRPL48, MRPS16, MRPS22, MRPS25, MSANTD3-TMEFF1, MSI2, MSRA, MSS51, MTA1, MTA3, MTCL1, MTERF1, MTHFD2L, MTMR12, MTPN, MTRES1, MXI1, MYCBP2, MYL4, MYNN, MYO9A, MYRFL, N4BP2L2, NAA16,
NAA40, NAALAD2, NADK, NAMPT, NAPB, NAPEPLD, NAPRT, NAXD, NBPF10, NBPF14, NBPF26, NCBP1, NCBP2, NCBP3, NCF1, NCOA7, NCOR1, NCOR2, NDEL1, NDUFA10, NDUFA5, NDUFAB1, NDUFAF6, NDUFB1, NDUFB2,
NDUFB9, NEDD8, NEIL1, NELFB, NELFCD, NELL2, NEURL4, NFATC1, NFE2L2, NFIB, NFYA, NIN, NINJ2, NIPSNAP3B, NKAPD1, NKTR, NKX6-3, NLGN1, NLRC3, NLRP1, NOL4, NOL9, NPAT, NPIPA2, NPIPB11,
NPIPB4, NPIPB5, NPRL2, NPTX1, NR2C1, NR3C2, NREP, NRF1, NRG3, NRP2, NSD3, NSG1, NSUN5, NT5C3A, NUAK2, NUB1, NUP42, NUP88, OAS3, OFD1, OGFRL1, OR13A1, OR9H1, ORAI2, ORC4,
ORC5, OSBPL3, OSTF1, P2RX5, PACS1, PAFAH1B1, PAIP2, PALD1, PALS2, PANK4, PARN, PARP1, PARP12, PARP15, PARP8, PAXIP1, PBRM1, PCBP1, PCDHGA10, PCDHGA12, PCDHGB5, PCDHGC3, PCED1B, PCID2, PCSK1N,
PDAP1, PDCD10, PDCD4, PDGFD, PDK3, PDLIM5, PDPK1, PDZD2, PDZRN3, PELP1, PEX10, PFKFB3, PFKL, PFN1, PHACTR1, PHF20L1, PHKA2, PIGL, PIK3C2B, PIK3CG, PIK3IP1, PIK3R4, PILRB, PIN4, PISD,
PITPNA, PITPNM2, PKHD1L1, PKIA, PKIG, PKN2, PLAA, PLCL2, PLEKHA2, PLEKHF2, PLEKHG1, PLK2, PLOD3, PLP2, PLPBP, PLSCR1, PM20D1, PMPCB, PNPLA8, POLD2, POLE4, POLR1A, POLR1F, POLR2A, POLR2J,
POLR2J3, POLR3GL, POM121, POM121C, POMK, POMT2, POT1, POTEA, POTEC, POTEF, POU2AF3, PPCDC, PPDPF, PPDPFL, PPP1CA, PPP1R13B, PPP1R14B, PPP1R35, PPP1R3E, PPP1R3F, PPP2R1B, PPP3CA, PPP3CC, PPP6R1, PPP6R3,
PRAME, PRG2, PRICKLE1, PRIMPOL, PRKACB, PRKD3, PRKX, PROX1, PRPF8, PRPSAP2, PRR33, PRSS16, PRSS53, PSD3, PSIP1, PSMA8, PSMB6, PSMC2, PSMD13, PSMG2, PTAR1, PTBP2, PTK2, PTOV1, PTP4A2,
PTPN18, PTPN2, PTPN23, PTPRB, PTPRC, PTPRE, PTS, PUM1, PURB, PXK, PXMP4, QPCT, QRSL1, QSOX2, QTMAN, RAB11FIP1, RAB12, RAB14, RAB18, RAB22A, RAB27A, RAB2A, RAB36, RAB4B, RAB6C,
RAB8B, RABEP1, RABGAP1L, RABGEF1, RABL3, RAD52, RALGPS2, RANBP2, RAP1GDS1, RAP2B, RAP2C, RASA2, RASA3, RASGEF1B, RASGRP1, RASSF2, RASSF3, RASSF6, RBBP4, RBBP7, RBBP8, RBCK1, RBFOX2, RBM18, RBM26,
RBM28, RBM48, RBM8A, RBMS3, RC3H1, RC3H2, RCBTB1, RCHY1, RCSD1, RDX, RELCH, RERE, REST, REX1BD, RFX3, RGCC, RGN, RGS1, RGS18, RGS3, RHEB, RHOQ, RIBC2, RIMKLB, RINT1,
RNASE1, RNASET2, RNF139, RNF141, RNF144B, RNF167, RNF170, RNF185, RNF186, RNF227, RNF38, RNF41, RNF5, RNF7, RNMT, RPL21, RPL26, RPL35, RPL7L1, RPL8, RPP14, RPS15, RPS6KA5, RPTOR, RRAS2,
RRM2B, RSBN1L, RSU1, RTN4, RWDD4, S100A11, S100Z, SACK1H, SAMD13, SAMTOR, SAP30, SATB2, SAV1, SCAF11, SCAMP5, SCEL, SCML2, SCO1, SCYL3, SDHAF3, SDHD, SEC14L3, SEC61G, SEC62, SELENOT,
SELENOW, SELL, SELPLG, SEM1, SENP3, SEPSECS, SERP1, SERPINA10, SERPINI1, SESN1, SESTD1, SETDB2, SF3B6, SFI1, SFMBT1, SFT2D2, SGSM2, SGSM3, SH3BGRL, SH3KBP1, SH3YL1, SHISAL2A, SIAH1, SIAH2, SIK2,
SLC15A4, SLC16A4, SLC16A6, SLC25A11, SLC25A21, SLC25A27, SLC25A35, SLC25A36, SLC29A2, SLC2A1, SLC35A1, SLC35B4, SLC35E3, SLC35F5, SLC43A2, SLC44A1, SLC44A2, SLC5A10, SLC6A11, SLC6A16, SLIRP, SLIT3, SLTM, SLX4, SMAD1,
SMAD3, SMARCB1, SMC1B, SMC3, SMCR8, SMG6, SMIM19, SMIM8, SMURF1, SMYD4, SND1, SNX10, SNX13, SNX17, SNX2, SNX22, SNX25, SNX30, SOAT2, SOBP, SORBS2, SP3, SPCS3, SPDYE15, SPDYE16,
SPDYE2, SPMIP7, SPON1, SPPL2B, SPSB1, SPTLC2, SRSF10, SRSF11, SSBP1, STAG3, STAP1, STIM1, STK17A, STK17B, STK38L, STK39, STK40, STMP1, STRBP, STRN3, STS, STX19, STX2, STX8, SUCO,
SUGP2, SYCP3, SYNE1, SYT17, TACC1, TADA3, TAF9B, TAS1R1, TAS2R4, TASL, TAX1BP1, TAX1BP3, TBC1D1, TBC1D13, TBC1D2B, TBC1D3D, TBC1D3G, TBL1Y, TC2N, TCEANC, TCF7L2, TCFL5, TCL1A, TCL1B, TCP11L2,
TCTN1, TENT4A, TENT5C, TES, TFDP1, TFDP2, TGFBR1, TGFBR2, TGOLN2, THUMPD2, TIA1, TIMM22, TIMM8B, TIPARP, TIPE1, TLR1, TLR10, TM7SF3, TMC8, TMED4, TMED8, TMEM102, TMEM107, TMEM108, TMEM109,
TMEM11, TMEM123, TMEM131L, TMEM156, TMEM168, TMEM174, TMEM218, TMEM230, TMEM250, TMEM255B, TMEM260, TMEM272, TMEM64, TMEM91, TMPRSS9, TMSB4X, TMX4, TNFAIP8, TNFRSF10D, TNFSF15, TNKS, TNRC6B, TNRC6C, TOMM34, TOP2B,
TOP3A, TOP6BL, TOX, TP53, TP53INP1, TPCN1, TPD52, TPM2, TPM4, TPP2, TPRG1L, TRAF5, TRAK1, TRAPPC1, TRAPPC2, TRIM22, TRIM61, TRMT10A, TRO, TRPV3, TSNAX, TSPAN12, TSPAN13, TSPAN14, TSPAN6,
TSR1, TTC3, TTC9, TTLL8, TTPAL, TTR, TUBA1A, TUBGCP3, TUBGCP6, TULP4, TVP23B, TXNDC17, TXNIP, UBA3, UBA5, UBAC2, UBASH3B, UBC, UBE2D3, UBE2D4, UBE2G2, UBE2H, UBE2M, UBE2W, UBE3C,
UBN2, UCHL3, UCP2, UGCG, UMODL1, UPF3A, UPP1, UQCR11, URGCP, USF1, USF2, USP40, USP48, USP53, USP6NL, USP7, USPL1, UTP23, UTRN, UXT, VAMP2, VAPA, VAPB, VAV3, VGLL4,
VKORC1, VMA21, VMA22, VNN2, VPREB3, VPS28, VPS41, VPS50, VPS72, WAPL, WASL, WDR33, WDR48, WDSUB1, WIPF1, WIPI1, WNK2, WNT10A, WNT5A, WWC3, XPNPEP1, XYLT1, YIPF4, YJEFN3, YKT6,
YOD1, YTHDF3, YWHAE, YWHAZ, ZBTB10, ZBTB38, ZBTB4, ZBTB41, ZBTB48, ZC3H6, ZCCHC7, ZDBF2, ZEB2, ZFAND4, ZFYVE21, ZHX1, ZIC3, ZKSCAN1, ZMAT1, ZMIZ2, ZMYM1, ZMYND8, ZNF117, ZNF195, ZNF212,
ZNF22, ZNF232, ZNF250, ZNF26, ZNF260, ZNF326, ZNF394, ZNF395, ZNF397, ZNF428, ZNF594, ZNF623, ZNF655, ZNF7, ZNF717, ZNF76, ZNF776, ZNF789, ZNF8, ZNF800, ZNF804A, ZNF805, ZNF84, ZNF92, ZNG1A,
ZNG1E, ZNRF2, ZRANB2, ZRSR2, ZSWIM7, ZW10, ZZEF1

Study: GSE151612
